Organism: Homo sapiens
Source: Harmonizome dataset LINCS L1000 CMAP Signatures of Differentially Expressed Genes for Small Molecules
Set type: small molecule perturbation
Association: gene-small molecule associations by differential expression of gene following small molecule perturbation
Measurement: gene expression by L1000 assay

Increased expression (112):
- 1060P11.3
- AARS1 (alanyl-tRNA synthetase 1)
- ACAT2 (acetyl-CoA acetyltransferase 2)
- ACSL1 (acyl-CoA synthetase long chain family member 1)
- ACSM3 (acyl-CoA synthetase medium chain family member 3)
- ALDOC (aldolase, fructose-bisphosphate C)
- ANXA4 (annexin A4)
- ARG2 (arginase 2)
- ASNS (asparagine synthetase (glutamine-hydrolyzing))
- ASS1 (argininosuccinate synthase 1)
- AZGP1 (alpha-2-glycoprotein 1, zinc-binding)
- BASP1 (brain abundant membrane attached signal protein 1)
- BLNK (B cell linker)
- BNIP3L (BCL2 interacting protein 3 like)
- C2CD2 (C2 calcium dependent domain containing 2)
- CA2 (carbonic anhydrase 2)
- CACNA2D2 (calcium voltage-gated channel auxiliary subunit alpha2delta 2)
- CCDC92 (coiled-coil domain containing 92)
- CD9 (CD9 molecule)
- CDK19 (cyclin dependent kinase 19)
- CDKN1A (cyclin dependent kinase inhibitor 1A)
- CLIC4 (CLIC family member 4)
- CXCR4 (C-X-C motif chemokine receptor 4)
- CYP51A1 (cytochrome P450 family 51 subfamily A member 1)
- DDIT4 (DNA damage inducible transcript 4)
- DENND1B (DENN domain containing 1B)
- DHCR7 (7-dehydrocholesterol reductase)
- DIPK1A (divergent protein kinase domain 1A)
- DRAM1 (DNA damage regulated autophagy modulator 1)
- DSE (dermatan sulfate epimerase)
- DUSP1 (dual specificity phosphatase 1)
- EBP (EBP cholestenol delta-isomerase)
- ELOVL6 (ELOVL fatty acid elongase 6)
- EPAS1 (endothelial PAS domain protein 1)
- EVI2A (ecotropic viral integration site 2A)
- EZR (ezrin)
- FABP4 (fatty acid binding protein 4)
- FDFT1 (farnesyl-diphosphate farnesyltransferase 1)
- FOXO3 (forkhead box O3)
- FXR1 (FMR1 autosomal homolog 1)
- GLS (glutaminase)
- GRB7 (growth factor receptor bound protein 7)
- GSDMB (gasdermin B)
- H1-2 (H1.2 linker histone, cluster member)
- H2AC6 (H2A clustered histone 6)
- HBB (hemoglobin subunit beta)
- HDAC6 (histone deacetylase 6)
- HLA-DPA1 (major histocompatibility complex, class II, DP alpha 1)
- HLA-E (major histocompatibility complex, class I, E)
- HMGCR (3-hydroxy-3-methylglutaryl-CoA reductase)
- IDI1 (isopentenyl-diphosphate delta isomerase 1)
- IDO1 (indoleamine 2,3-dioxygenase 1)
- INSIG1 (insulin induced gene 1)
- ITGA5 (integrin subunit alpha 5)
- JUN (Jun proto-oncogene, AP-1 transcription factor subunit)
- KLHL24 (kelch like family member 24)
- LDLR (low density lipoprotein receptor)
- LITAF (lipopolysaccharide induced TNF factor)
- LSS (lanosterol synthase)
- MAGED2 (MAGE family member D2)
- MAN1A1 (mannosidase alpha class 1A member 1)
- MAP7 (microtubule associated protein 7)
- MFAP5 (microfibril associated protein 5)
- MN1 (MN1 proto-oncogene, transcriptional regulator)
- MSMO1 (methylsterol monooxygenase 1)
- MTSS1 (MTSS I-BAR domain containing 1)
- NFKBIA (NFKB inhibitor alpha)
- NNMT (nicotinamide N-methyltransferase)
- NPTX2 (neuronal pentraxin 2)
- NPY1R (neuropeptide Y receptor Y1)
- NUPR1 (nuclear protein 1, transcriptional regulator)
- PCK2 (phosphoenolpyruvate carboxykinase 2, mitochondrial)
- PDE10A (phosphodiesterase 10A)
- PDE4B (phosphodiesterase 4B)
- PDZD2 (PDZ domain containing 2)
- PHGDH (phosphoglycerate dehydrogenase)
- PLAAT4 (phospholipase A and acyltransferase 4)
- PPBP (pro-platelet basic protein)
- PPP1R16B (protein phosphatase 1 regulatory subunit 16B)
- RBPMS (RNA binding protein, mRNA processing factor)
- RCN1 (reticulocalbin 1)
- RFNG (RFNG O-fucosylpeptide 3-beta-N-acetylglucosaminyltransferase)
- RGS1 (regulator of G protein signaling 1)
- RGS3 (regulator of G protein signaling 3)
- RHOB (ras homolog family member B)
- RHOQ (ras homolog family member Q)
- RNASE1 (ribonuclease A family member 1, pancreatic)
- RPS6KA2 (ribosomal protein S6 kinase A2)
- RYBP (RING1 and YY1 binding protein)
- SCD (stearoyl-CoA desaturase)
- SEC14L1 (SEC14 like lipid binding 1)
- SEPTIN10 (septin 10)
- SH3BGRL (SH3 domain binding glutamate rich protein like)
- SLC2A6 (solute carrier family 2 member 6)
- SLC6A8 (solute carrier family 6 member 8)
- SLC7A7 (solute carrier family 7 member 7)
- SQLE (squalene epoxidase)
- SQSTM1 (sequestosome 1)
- SYT1 (synaptotagmin 1)
- TFPI (tissue factor pathway inhibitor)
- TMEM97 (transmembrane protein 97)
- TMSB15A (thymosin beta 15A)
- TNFSF4 (TNF superfamily member 4)
- TRIB3 (tribbles pseudokinase 3)
- TSC22D3 (TSC22 domain family member 3)
- VCAM1 (vascular cell adhesion molecule 1)
- VPS28 (VPS28 subunit of ESCRT-I)
- WDR13 (WD repeat domain 13)
- WDR45 (WD repeat domain 45)
- YPEL5 (yippee like 5)
- ZFAND1 (zinc finger AN1-type containing 1)
- ZNF277 (zinc finger protein 277)

Decreased expression (96):
ADCY7, AGT, AHSA1, ALOX5AP, ANP32A, BAG2, C3, CCDC86, CCL19, CCL2, CHD7, CHORDC1, CHPT1, COCH, COL15A1, CTSG, CXCL8, DEFB1, DKK1, DSP, EFEMP1, EPHA3, EXOSC4, F3, FABP5,
FOXC1, GATM, GPM6B, GPRC5A, GSTT1, HHEX, HP, HSPH1, IGKV1-5, IGKV3-20, IGKV4-1, IGL, IGLJ3, JPT1, KCTD12, KRT10, KRT5, LAPTM4B, LEF1, LIF, LMO4, LPL, MAGEA1, MAGEA12, MAGEA3,
MAGEA5P, MAGEA6, MATN2, MGP, MGST2, MID1, MSRA, MXRA5, MYC, MYCBP, NOLC1, NOP16, NUP85, OLFM4, PDSS1, PDZRN3, PER2, PMP22, POLR1G, PPIF, PRR7, PUS7, RAB2A, RNASE3, RRP12,
RRS1, S100A2, SDF2L1, SEH1L, SEPTIN9, SERPINB2, SERPINB5, SERPINE2, SLC39A14, SLC43A3, SLC5A6, SLPI, SORD, SOX9, SRM, TENT5A, TESC, TGFBI, UBE2E3, WDR12, YRDC

Gene set: BRD-A19633847_PERHEXILINE MALEATE_SKM1_6.0_h_10.0_um
